Organism: Homo sapiens
Source: Enrichr library HDSigDB Human 2021
Set type: gene signatures collected for Huntington's disease research
Resource: https://www.hdinhd.org/

Genes (23):
- CFAP74 (cilia and flagella associated protein 74)
- DCC (DCC netrin 1 receptor)
- FBLN7 (fibulin 7)
- IGHV1-18 (immunoglobulin heavy variable 1-18)
- IGHV1-2 (immunoglobulin heavy variable 1-2)
- IGHV1-24 (immunoglobulin heavy variable 1-24)
- IGHV1-3 (immunoglobulin heavy variable 1-3)
- IGHV1-38-4 (immunoglobulin heavy variable 1-38-4 (non-functional))
- IGHV1-45 (immunoglobulin heavy variable 1-45)
- IGHV1-46 (immunoglobulin heavy variable 1-46)
- IGHV1-58 (immunoglobulin heavy variable 1-58)
- IGHV1-69 (immunoglobulin heavy variable 1-69)
- IGHV1-69-2 (immunoglobulin heavy variable 1-69-2)
- IGHV1-69D (immunoglobulin heavy variable 1-69D)
- IGHV1-8 (immunoglobulin heavy variable 1-8)
- IGHV1OR15-1 (immunoglobulin heavy variable 1/OR15-1 (non-functional))
- IGHV1OR15-9 (immunoglobulin heavy variable 1/OR15-9 (non-functional))
- IGHV1OR21-1 (immunoglobulin heavy variable 1/OR21-1 (non-functional))
- MRPS22 (mitochondrial ribosomal protein S22)
- NRAP (nebulin related anchoring protein)
- SFI1 (SFI1 centrin binding protein)
- SLC7A13 (solute carrier family 7 member 13)
- TPH2 (tryptophan hydroxylase 2)

Gene list: Genes With Both An Increase And Decrease Of SUZ12 Binding In Their Promoter Regions In Corpus Callosum Of BN Vs BACHD Mice PMID31015293
Study: PMID:31015293
